Gene list: BRD-K29768655
Species: Homo sapiens
Database: Harmonizome dataset LINCS L1000 CMAP Chemical Perturbation Consensus Signatures
Set type: small molecule perturbation
Association: gene-small molecule associations by differential expression of gene following small molecule perturbation
Measurement: gene expression by L1000 assay

Increased expression (43):
EGF, RPS4Y1, SUZ12, CEP57, OIP5, MAPKAPK2, PDZK1, NHEJ1, CEP70, IL18, CERS6, ABITRAM, TBP, OR2B6, HTATIP2, FBXO4, PANX1, WASHC4, PAQR5, MTPAP, ZNF749, BANK1, ANKRD49, RPUSD2, FRK,
VPREB3, CD9, LRRC19, FZD5, NAT2, DOLK, RAP1GAP2, RETREG1, PCGF1, CIAPIN1, KRT12, SLC3A1, CXCL14, C8orf33, SLC2A6, TCFL5, ABHD3, RHOT1

Decreased expression (68):
SPDEF, ID4, SLC1A6, AVP, COL9A1, EFR3B, EYA2, DCLK2, UPK3B, PCDHGB5, DNAH3, PSG6, PNMT, GCGR, XIC, TEKT2, UPK2, TNXB, EEF1A1, IPO8, PCNX4, CFAP45, BTBD3, EPAS1, CAB39L,
HIVEP2, GTPBP3, PRDM11, NPAS3, PKNOX2, KLF1, ZHX3, SLC14A1, PTPRS, PAK6, EDA2R, NR4A2, ART1, VASH1, KISS1, NCR2, INE1, PCDHGA10, CACNA1A, ZNRF4, GDF2, HYDIN, NT5C2, MEFV, SYNGR3,
MYH10, WSCD2, EPHB1, CROCCP3, CCDC33, RPL41, TRPC1, ZFHX2, GGTLC2, KRT7, SGK1, TLE6, CHRND, CC2D1A, SYT11, UPK3A, MPDZ, YLPM1
